Organism: Homo sapiens
Source: Harmonizome dataset Carcinogenome Chemical Perturbation Carcinogenicity Signatures
Set type: small molecule perturbation
Association: gene-small molecule perturbation associations by differential expression of gene following small molecule perturbation
Measurement: gene expression by L1000 assay

Increased expression (10):
- IL1B (interleukin 1 beta)
- ACAA1 (acetyl-CoA acyltransferase 1)
- GPER1 (G protein-coupled estrogen receptor 1)
- BTK (Bruton tyrosine kinase)
- PDIA5 (protein disulfide isomerase family A member 5)
- CXCR4 (C-X-C motif chemokine receptor 4)
- TIPARP (TCDD inducible poly(ADP-ribose) polymerase)
- HBA1 (hemoglobin subunit alpha 1)
- ZBTB35 (zinc finger and BTB domain containing 35)
- SQOR (sulfide quinone oxidoreductase)

Decreased expression (24):
GDF15, SLC5A6, HACD3, KIF14, S100A8, PIK3C2B, LDHD, NUSAP1, CD58, MELK, HAT1, RPA3, DHRS7, SNCA, NR2F6, PUF60, TRIB3, XPNPEP1, HEATR1, VAT1, BID, ASPM, ITGAM, GTPBP3

Gene set: CRCGN016_MCF10A.WT.HP_24H:M15
benzo(b)fluoranthene 10.98 um perturbation at 24 h in MCF10A.WT.HP (Carcinogenome)
